Gene list: 5-Azacytidine_COLO 205
Species: Homo sapiens
Database: Harmonizome dataset Tahoe Therapeutics Tahoe 100M Perturbation Atlas
Description: 5-Azacytidine perturbation in COLO 205 cell line (Tahoe Therapeutics)
Set type: drug perturbation
Association: gene-drug perturbation associations by differential expression of gene following drug perturbation
Measurement: gene expression by RNA-seq

Increased expression (100):
LMO7, MBNL2, CYP3A5, SPTBN1, DSCAM, INTS6, TXNIP, GOLGB1, FNDC3A, ERN1, BTBD9, SRRM2, JUN, DNAJC3, HSP90B1, VMP1, HKDC1, PKM, TNFRSF10B, SMAD3, ENO1, DNAJC15, SLC38A2, PABPC1, CALR,
AKAP9, LRCH1, GFPT1, KMT2C, BCLAF1, DST, AFF4, DSPP, PRRC2C, SLK, ZSWIM6, HSPA9, ERRFI1, EREG, FOXO3, CPEB4, CEMIP2, CCNL1, PPP1R15A, LDHA, GARS1, PDZD8, LURAP1L, UBL3, ZNF841,
DIS3, SAMD4A, IARS1, TMED2, AREG, FTH1, DDIT3, CANX, SEC24D, SEC31A, GCNT3, NEBL, EIF4G2, SPAG9, HYOU1, VEGFA, ASPH, SON, SEC23B, YWHAZ, ZNF638, HIVEP2, SSR1, NCOA3, AARS1,
TES, USP53, GOLGA4, FNIP1, USP9X, SRP54, AP1G1, TMF1, GULP1, TRIP11, PJA2, PACSIN2, B3GNT5, XPOT, HUWE1, COPA, USO1, PIBF1, UBR5, ZNF160, PLSCR2, ANKHD1, ENOX1, HDLBP, VPS13B

Decreased expression (100):
- EPSTI1 (epithelial stromal interaction 1)
- LYZ (lysozyme)
- PTMA (prothymosin alpha)
- TPT1 (tumor protein, translationally-controlled 1)
- ITGA6 (integrin subunit alpha 6)
- GMDS (GDP-mannose 4,6-dehydratase)
- ZMYND8 (zinc finger MYND-type containing 8)
- CHST11 (carbohydrate sulfotransferase 11)
- C6orf132 (chromosome 6 open reading frame 132)
- STS (steroid sulfatase)
- HLA-B (major histocompatibility complex, class I, B)
- SPATA13 (spermatogenesis associated 13)
- SLC12A2 (solute carrier family 12 member 2)
- EPHB2 (EPH receptor B2)
- NPSR1 (neuropeptide S receptor 1)
- B2M (beta-2-microglobulin)
- RIGI (RNA sensor RIG-I)
- ARHGAP26 (Rho GTPase activating protein 26)
- PRKCA (protein kinase C alpha)
- TRIO (trio Rho guanine nucleotide exchange factor)
- LOC102724023 (glutamine amidotransferase class 1 domain containing 3B)
- MAML2 (mastermind like transcriptional coactivator 2)
- XAF1 (XIAP associated factor 1)
- RABGAP1L (RAB GTPase activating protein 1 like)
- PLA2G2A (phospholipase A2 group IIA)
- PERP (p53 apoptosis effector related to PMP22)
- SSH2 (slingshot protein phosphatase 2)
- IFIT2 (interferon induced protein with tetratricopeptide repeats 2)
- ABCA1 (ATP binding cassette subfamily A member 1)
- ANXA4 (annexin A4)
- TSHZ2 (teashirt zinc finger homeobox 2)
- LCN2 (lipocalin 2)
- GAPDH (glyceraldehyde-3-phosphate dehydrogenase)
- RHOBTB3 (Rho related BTB domain containing 3)
- IFIT3 (interferon induced protein with tetratricopeptide repeats 3)
- MUC13 (mucin 13, cell surface associated)
- ATP11A (ATPase phospholipid transporting 11A)
- STAT1 (signal transducer and activator of transcription 1)
- MX1 (MX dynamin like GTPase 1)
- NCOA7 (nuclear receptor coactivator 7)
- MAP3K5 (mitogen-activated protein kinase kinase kinase 5)
- NKD1 (NKD inhibitor of Wnt signaling pathway 1)
- NAALADL2 (N-acetylated alpha-linked acidic dipeptidase like 2)
- IGF1R (insulin like growth factor 1 receptor)
- HLA-E (major histocompatibility complex, class I, E)
- EXT1 (exostosin glycosyltransferase 1)
- FMN1 (formin 1)
- TFRC (transferrin receptor)
- TNFSF10 (TNF superfamily member 10)
- EPCAM (epithelial cell adhesion molecule)
- IFI6 (interferon alpha inducible protein 6)
- IGFBP3 (insulin like growth factor binding protein 3)
- ABLIM1 (actin binding LIM protein 1)
- ABCC3 (ATP binding cassette subfamily C member 3)
- RRBP1 (ribosome binding protein 1)
- TMSB10 (thymosin beta 10)
- MX2 (MX dynamin like GTPase 2)
- PARP4 (poly(ADP-ribose) polymerase family member 4)
- SORBS1 (sorbin and SH3 domain containing 1)
- NPEPPS (aminopeptidase puromycin sensitive)
- CMPK1 (cytidine/uridine monophosphate kinase 1)
- PATJ (PATJ crumbs cell polarity complex component)
- PDE4D (phosphodiesterase 4D)
- SP100 (SP100 nuclear body protein)
- MUC20 (mucin 20, cell surface associated)
- GCLC (glutamate-cysteine ligase catalytic subunit)
- NT5C2 (5'-nucleotidase, cytosolic II)
- HDAC4 (histone deacetylase 4)
- LLGL2 (LLGL scribble cell polarity complex component 2)
- HSP90AA1 (heat shock protein 90 alpha family class A member 1)
- RUNX1 (RUNX family transcription factor 1)
- TMEM62 (transmembrane protein 62)
- TRERF1 (transcriptional regulating factor 1)
- NCKAP5 (NCK associated protein 5)
- IFI27 (interferon alpha inducible protein 27)
- PTPRF (protein tyrosine phosphatase receptor type F)
- GRK3 (G protein-coupled receptor kinase 3)
- TM4SF1 (transmembrane 4 L six family member 1)
- HMGB1 (high mobility group box 1)
- NR6A1 (nuclear receptor subfamily 6 group A member 1)
- VDAC1 (voltage dependent anion channel 1)
- PTGR1 (prostaglandin reductase 1)
- SDCBP2 (syndecan binding protein 2)
- INPP4B (inositol polyphosphate-4-phosphatase type II B)
- MSI2 (musashi RNA binding protein 2)
- HLA-C (major histocompatibility complex, class I, C)
- CCND3 (cyclin D3)
- SCD (stearoyl-CoA desaturase)
- TPM4 (tropomyosin 4)
- OAS1 (2'-5'-oligoadenylate synthetase 1)
- CDC42BPA (CDC42 binding protein kinase alpha)
- EPB41L1 (erythrocyte membrane protein band 4.1 like 1)
- ACTG1 (actin gamma 1)
- PMP22 (peripheral myelin protein 22)
- ITGA1 (integrin subunit alpha 1)
- KPNB1 (karyopherin subunit beta 1)
- ITGB4 (integrin subunit beta 4)
- ADD3 (adducin 3)
- MECOM (MDS1 and EVI1 complex locus)
- IMMP2L (inner mitochondrial membrane peptidase subunit 2)
